Organism: Homo sapiens
Source: Harmonizome dataset LINCS L1000 CMAP CRISPR Knockout Consensus Signatures
Set type: gene perturbation
Association: gene-gene associations by differential expression of gene A following perturbation of gene B
Measurement: gene expression by L1000 assay

Increased expression (249):
NFATC3, SSBP2, WASHC4, SFRP1, S100P, GSTM3, AKR1B10, HBB, SLC6A8, HS2ST1, FLNA, IMPA2, SERPINE2, GSTA1, HERC5, CASP2, ATP6V1D, PITX1, EIF1AY, CPS1, ATXN1, PRAME, TWF2, ZNF652, PHLDA1,
APOA1, MAMLD1, CSRP3, PLCB1, TSPAN13, MGAM, STXBP2, SKIC8, ITGAE, FHL1, CST3, EEF1A2, SH3YL1, KDM5D, GPC3, ALDOB, FAM162A, IQGAP2, PFKL, CRYAB, NACC2, FERMT2, PAK1, SULT1C2, BANK1,
NHERF1, GUCY2C, PRDX2, LRIG1, MGLL, IGF2BP3, ZYX, NOVA1, SOBP, CSGALNACT1, PPP1R3C, RASSF2, AKR1C3, ISG15, NQO1, OASL, GLIPR1, GRIA2, BST2, GPM6A, ANXA5, TBL1X, NR2F2, CAMK2N1, SLC3A1,
FCER2, ALDH6A1, CRNN, LYST, CARMIL1, PGAM1, PIP4K2A, FBP1, TPD52L1, BLNK, LGALS1, CHEK2, FZD5, DLST, ACTN4, TGFBR3, APOC3, ETV1, ITPR1, KYNU, CUEDC1, AKAP8, SUZ12, CFD, ARFIP2,
MATN2, GALNT7, IFI6, ADH5, PALLD, CDKN1C, PLPP3, GALNT12, CEACAM1, REEP1, ADIPOR2, KAT2B, LTBP2, RHCG, CARM1, DYNLT3, PRKACB, ANK3, HILPDA, GNAI2, ERAP2, GATM, MAGEA3, EEIG1, NELL1,
REV3L, SNX11, RHOF, SLC4A4, DCXR, PRKCB, PLOD2, NUTF2, HNRNPL, MME, TMPRSS11E, GULP1, DAP, PACSIN3, ELAPOR1, CLIC3, SLC25A1, ACTB, TENT5A, ACTN1, ATRX, ALDH7A1, FOXF1, CARHSP1, AK4,
LGALS3, CEACAM6, NUDT9, SH3BGRL, TRPS1, METRN, SREBF1, VLDLR, SLC1A1, NBEAL2, PEBP1, RPS6KA5, PDLIM7, MSMO1, DIO2, HPGD, MAF, NDUFA3, HDDC2, MTCL1, LIMA1, TMX4, AKAP7, H2BC5, DENND1B,
ADCY9, GPX3, CDA, SETD5, PTOV1, SLC25A37, U2AF1, SLC16A1, PHF1, FZD2, GSTT1, GOLGA4, PRSS21, NCOA1, MICALL1, IL17RB, LRP5, TIA1, TDRD7, KBTBD11, SI, APLP2, ERGIC2, CEACAM5, SDF4,
CTSW, ANXA3, GSK3B, TMPRSS11D, NTS, SLC19A1, FABP4, MX2, PPARG, GGT1, PLIN3, PNMA1, WNT5A, AOC1, SP110, B2M, CCL5, MS4A1, ARNT2, ZNF185, PDE3B, CTSV, STK39, PRKD1, F3,
ABAT, THOC2, CTSC, MAT2A, PPM1H, ECM1, EVL, ALDH9A1, LPCAT1, CNR1, PIK3C2B, DHRS11, ACE2, CDS1, GRINA, GSTP1, LPIN1, KRT81, NPR3, TFF1, CTSA, CAMK2G, ZFR, BCL11A

Decreased expression (248):
C3, PTGS2, SMC1A, THBS2, SFRP4, MMP9, CDH1, SERPINF1, WDR7, RTN1, MXRA5, TFPI2, ATF3, DEPP1, THBS1, CP, LRRC15, ASPN, CFB, SPON1, INHBA, AEBP1, NR4A2, FCGBP, CXCL13,
NID2, CD14, ECM2, CXCL9, ASS1, HLA-DQA1, SULF1, MICAL2, CEMIP, LCN2, NR4A1, HOXD1, CX3CR1, S100A8, ELOVL5, SERPING1, CTSK, BTG2, FCER1G, MET, AREG, FPR1, TMEM176B, SIK1, SNAI2,
RGS1, ZNF331, PLAAT4, PELI1, SYNE3, STEAP3, C1QB, TADA2A, CEBPB, HTRA1, RARRES1, A2M, RGCC, NPTX2, APOC1, CD163, RGS16, COL6A3, ADIRF, MYH10, COMP, TPPP3, OSBPL3, WARS1, FIS1,
EGR2, TGFB3, C1QA, LSM5, EGR3, ADGRF5, OLFML2B, CXCL10, MYO1D, GADD45A, RAPGEF5, VSIG4, CCL19, LAMC2, CEL, DCN, WFDC2, DCLK1, AGTR1, GIMAP6, RAB11FIP2, SPON2, LEF1, IKBKE, YWHAH,
PECR, FXYD5, CHAC1, CD55, MXRA8, TXNL1, ITGB2, AHNAK2, NNMT, ST18, MAPK13, IGFBP5, GNAI1, TMEM176A, ZSCAN18, OLFML2A, ALDH1A1, PIP, PLS3, EPCAM, MSLN, PTP4A2, CMAHP, AKT3, VWA5A,
FCGR2B, TRIM29, TNFAIP3, KRT17, PERP, KDSR, NARS1, SAMSN1, MMP7, DYNLL1, SELL, HPGDS, CILP, RGS10, LGALS9, MMP13, MMP10, PLAAT3, PDGFD, RGS4, SEPTIN4, PAMR1, ZBED2, SERPINA1, CASP10,
HCLS1, BGN, IGFBP6, LY96, HSPA6, PPP1R15A, IER5, TM6SF1, FAR2, NRN1, GRP, BAMBI, TRIM8, GAS6, LYPLA1, ALOX5, ARHGDIB, KCNS3, SLAMF7, ITGBL1, SV2B, CD4, FBLN1, SLC20A1, MYO1B,
PABPC4, RUNX1, OXA1L, KLHL24, CTSD, IVNS1ABP, ZFAND5, SLCO3A1, PLPPR4, HSPH1, LGR5, MAFB, PKIA, STMN2, MAB21L1, CHN2, CD38, SWAP70, SLCO2B1, BIK, LIPG, GPX2, FST, FPR3, C6,
TPGS2, GNG10, MRPS15, THBD, DEPTOR, NPY1R, C4BPA, DYNC1I1, C3AR1, MYOF, FGL2, ID3, FOSB, CD84, MCM4, PDGFRL, AQP1, ANGPTL2, CLEC2B, SYBU, RAP2B, TUBB2A, APOLD1, ELMO1, IRS2,
KRAS, MRE11, IGLL1, INA, C5AR1, C1S, SLC2A3, NR4A3, CXADR, NMU, ELL2, PCOLCE, KCNN3, GLA, OLR1, ASNS, MFAP2, TSPAN7, TFRC, LAMP3, HMGB2, EMP1, KRT14

Gene set: KCNS1
Link: https://ncbi.nlm.nih.gov/gene/3787
